LJP006 MDAMB231 24H-MK-2206-10
Homo sapiens, Enrichr library LINCS L1000 Chem Pert

Set type: genes differentially expressed after treatment with a drug or compound
Resource: https://clue.io/

Up-regulated or higher (65):
ABCC1 EGFL6 MMP1 ALOX15B CD9 SCD ASS1 GPX3 FADS1 ACSL3 SQSTM1 LDOC1 MTSS1 VEGFA ERG28 FDFT1 SFTPA2 ICAM2 YPEL5 FBXL12 CD24 TARP DHCR7 VWF IDH1
NSDHL CST1 KCNJ16 DHCR24 CYB5A LDLR HMGCR EBP AGL HSPA1A IDI1 MSMO1 ADGRL2 FMR1 INSIG1 MAFF BMP2 CELF2 LAMP2 CYP51A1 TSC22D3 XIST CFB STK26 DUSP1
CD58 HMOX1 RFX5 SFTPB CCL20 FDPS SC5D PLA2G4A HMGCS1 FSD1 LSS TM4SF1 ZNF423 SQLE ZBED2

Down-regulated or lower (27):
CDK1 BST2 CXCL12 CDC20 PAPSS2 MAN2B1 CYP3A5 CA2 HEPH PRAME PBLD ABCA8 AOC1 LUM SLC3A1 RGS10 FAS TMEM47 CD44 NPY1R PSPH DNAJC12 EEF1A2 ENPP2 GRB14
ALDH1A2 MFAP3L
